Screen: Cell-essential genes and growth restrictive genes in Reh
Species: Homo sapiens
Database: BioGRID ORCS
Description: Genes with a negative log-fold change are essential in a B-ALL cell line, genes with a positive log-fold change confer a proliferative advantage upon KO in a B-ALL cell line
Cells: Reh (acute lymphoblastic leukemia cell line)
Setup: Timecourse, 14 Doublings
Phenotype: cell proliferation
Library: Human Improved Genome-wide Knockout CRISPR Library (CRISPRn, knockout, Cas9)
Format: Pool, positive and negative selection
Genes scored: 1194
Analysis: MaGeCK
Study: Lalonde ME (2023), PMID 36134452

Hits (1194):
H2AC16, RPL37A, HSPD1, H2BC4, RPS14, AHCY, PUF60, FARSB, DUT, DPAGT1, TONSL, TUBB, DLD, VPS25, CTPS1, PDPK1, PLK4, PHB2, WDR33, RBM39, CSNK1A1, DHDDS, H2BC13, CDS2, SF3A1,
AARS1, IARS1, UBL5, RPL23, ATP6V0C, ERH, PISD, EIF4A3, ACSL4, TAFAZZIN, PPCS, POLR3B, PRMT1, POLR2A, LTO1, MAD2L1, TSR2, DHODH, POLR2L, SNU13, CCT7, ERCC3, METTL16, H2BC9, TTC27,
DONSON, GINS2, CFL1, NMNAT1, EEFSEC, TYMS, IMPDH2, H2BC3, TXNL4A, CDK6, SMC5, WDR77, NEDD8, CHMP2A, GPX4, PPWD1, EIF5A, TINF2, CDC23, ABCE1, CDC27, DTYMK, AIRIM, GAPDH, NUDT21,
AURKB, RPS8, SF3B5, GABPB1, RPL38, ACTL6A, RPL8, PSMG4, UBE2I, SNRPD3, PRPF38A, ABCB7, GART, PSMA7, MAK16, SNRPF, CPSF3, SNRPD2, LIAS, LONP1, HEATR1, LAS1L, RCC1, RPS2, H2AC14,
PPP4C, PPAT, DHX9, SMU1, RAD51, TPI1, PAK1IP1, DNM2, ISCU, NAMPT, MARS2, UMPS, PNPT1, SLC25A3, ATP6V1B2, GNL3, RTEL1, HARS1, RPL13, POLD1, DBR1, EEF2, RPAP1, RPP14, HSPA8,
XRCC3, RPS19, OGT, NOP16, TUBG1, RABGGTB, LUC7L3, VMP1, TSLIG1, GTF2A2, KIF23, GGPS1, RPP25L, SAE1, RRM1, H2AC15, ROMO1, GINS4, RPP38, GTPBP4, RPL3, ADSL, PRPF19, MYB, GMPPB,
C19orf53, ALDOA, RPS20, UBE2M, PCNA, NOP56, UBTF, UBA52, TIMM13, EIF1, NHP2, MCM2, ATL2, CCT4, RPF2, RPS23, HINFP, PLK1, CDC16, RPS9, SARS1, LYRM4, IPO11, ALG1, RPP21,
PELO, DDX10, NAA50, BANF1, SPC24, HSPA9, RUNX1, ATP6AP2, PFDN2, POLR2B, VCP, DKC1, G6PD, PHB1, PGS1, WDR18, POLR3A, RPL36, RPS16, WDR74, ZBTB11, MDN1, GRPEL1, GTF3C5, ATR,
NCAPH2, PMPCB, CPSF2, SNAPC4, GMPS, UQCRFS1, BCS1L, RAD51C, LSM2, POLR2H, WEE1, DDX54, CTDP1, CARS1, DNAJC11, PSMB3, CDIN1, GTF2E1, UBE2D3, ATP2A2, EPRS1, FH, DYNLRB1, MFN2, DNLZ,
CLP1, PKMYT1, POLD2, NSA2, RBMX, AAMP, RPL11, BIRC5, RACK1, PWP2, POT1, LRR1, DAP3, RPL27A, MRPL18, EIF1AX, EIF3F, RPS11, POP5, KRR1, SMC6, MCM6, COA5, SDHC, POLR2E,
CRCP, GPN1, RPA2, MRPL41, ARL2, PSMA3, SNAP23, COPS8, RFC3, PRPF31, GPN2, VPS28, HNRNPK, CINP, EIF4E, RPS5, NOL6, TIMM10, POLR3H, ANAPC10, BUD31, CLNS1A, RPS12, RPA3, SOD2,
RPL15, PPP2CA, FDXR, SART3, EFTUD2, MYC, ITPK1, YRDC, COPA, PCYT1A, RPL13A, THG1L, YARS1, EIF2B4, EXOSC4, SMC1A, ZBTB35, EIF4A1, ATP5F1B, RRP9, PHF5A, FTSJ3, DTL, CDK9, RTF2,
PRIM1, SRBD1, POLD3, NSMCE2, PRELID1, RFC5, TP53RK, STK11, CDK1, SSU72, ESPL1, SEPHS2, FPGS, TPT1, SDAD1, POLR2F, EIF2B3, PARS2, TRAPPC3, RPS21, MED6, RTCB, CAD, THOC2, U2AF2,
PSMB1, GARS1, TOP3A, SRSF2, MRPL23, TIMELESS, SSRP1, RPS29, UXT, RFC4, ATP6V1A, WDR43, RANGAP1, RPL27, DIS3, DYNC1I2, WARS1, NOP2, NRBP1, SF3B6, SRRT, RRS1, CCT5, TOMM70, CDC7,
DDX47, SNRNP25, PAICS, ARMC7, DHX16, TUT1, AK2, NXT1, OIP5, RBBP4, GEMIN8, TRRAP, IGBP1, NFS1, WDR82, SAMM50, NCAPD2, CHMP4B, KARS1, SS18L2, DIMT1, FARS2, LSM4, RPL18, PRPF38B,
MARS1, NUP85, PHAX, DDX59, USP39, EMC3, MTG2, RPL19, GUK1, GEMIN5, SPOUT1, PGD, EBF1, PPIL2, ZCCHC9, ERCC2, LSM11, OTUB1, FAU, TAF6, UTP23, SNRPD1, CAPZB, SCAP, CDC123,
EXOSC2, BCAS2, H2AC17, METTL14, DCTN6, THOC3, MRPL57, POLR2C, PSMA2, INTS9, CMTR2, ECD, RBM14, DDX56, ATP6V0D1, OSGEP, CNOT3, PAFAH1B1, AARS2, GPS1, TOPBP1, LARS2, COPS5, PRPF4, ATIC,
DHPS, CMPK1, RINT1, SNRNP35, NCBP2, MAX, PFDN6, IP6K1, CENPM, NOP58, ABT1, TTI1, COQ4, ACSL3, TUBA1B, ANKLE2, ELL, EIF6, NUP214, DDX27, RUVBL2, DNAJC9, ATP6V1H, MCM5, SNRPB,
DCTN5, PTPA, INTS3, TOMM22, HEATR3, MTREX, EIF1AD, HNRNPL, CWC22, SNF8, INTS11, RPIA, GTF2B, CFAP298, GNL2, CCNK, GABPA, GTF2H3, MRPS25, PSMD3, EIF5, UQCRC1, PMPCA, HUWE1, CSE1L,
GEMIN4, CHEK1, SBNO1, RRP12, LSM7, LETM1, CENPA, RPS7, PPA1, HAUS7, COX6B1, NRF1, BUD23, HNRNPH1, RUVBL1, SARS2, NIFK, PSMB4, U2AF1, UBA1, SRSF1, TAF1, NDUFAB1, PGK1, LIG1,
RMP64, TRMT6, MRPL17, TELO2, POLR3C, NOL9, NAT10, MTHFD1, ABCF1, KAT8, ELOB, ELP6, NCAPG2, GPKOW, PGM3, CCT2, UTP20, PRC1, GNL3L, IPO13, DARS2, FARSA, SDE2, NUS1, CBFB,
CTCF, PPA2, QRSL1, MAT2A, TUBD1, UFD1, DDX41, EMC7, ACTR1A, UBA2, DR1, PRPF6, EIF2S3, AFG3L2, MVD, ACO2, OGDH, MED28, VARS2, PLRG1, MBTPS1, CCNF, XRCC6, FADS2, MRPS33,
H2AC12, DHX33, WDR55, WDR3, CCT3, SNRNP70, CHMP6, MLST8, SLC7A5, PRPF8, EXOSC7, TUBGCP2, METAP2, EIF3H, WDR24, VRK1, CDC20, PSMA4, TBL3, CIAO2B, NXF1, PSMA5, PSMB2, INTS4, HCFC1,
NIP7, TRNAU1AP, CTNNBL1, TTC1, RBBP6, RPLP2, RBBP5, SLC35B1, VHL, POP1, ZNF143, EXOSC1, MEF2C, RRN3, EIF3D, RPL28, SMC4, MRPL32, TWNK, NUBP2, GCLC, ATP5F1A, MRPS2, SKP1, MECR,
NUTF2, SF3B3, CENPN, GNB1L, NHLRC2, PFAS, FEN1, H2BC5, GSPT1, PABPC1, MRPL21, RBM17, SF3A3, BRF2, BUB3, RARS1, TUFM, RPF1, ATRIP, RPL10A, PTPN23, POLR1F, HSCB, TKT, ARFRP1,
POLR1E, SEC61A1, SBDS, EIF4G2, HAUS1, POP4, SYS1, MED20, TMEM258, SIN3A, ZBTB17, XRCC5, NCBP1, PALB2, COPB2, PSMD2, NSL1, MCM7, EIF3I, HNRNPM, FNTB, MRPS16, HAUS5, NELFCD, DMAP1,
CPSF1, PRMT5, RPL18A, SF3B4, POP7, MRPS27, XRN1, CIAO3, RPE, SLC20A1, SNAPC2, VMA22, FBL, LSM10, TBCB, RIOK2, URI1, SLC19A1, PCID2, TAMM41, MED11, DLST, CHTF8, MTF1, MAPKAP1,
TIMM22, MRPL34, SACM1L, TRMT5, EXOSC8, MEPCE, ATP5F1D, DNAJA3, RICTOR, KCTD5, KDSR, URB2, DDX23, ADAT2, XRCC2, COA7, ID3, RNGTT, NOL12, CRLS1, NUCLEOLIN, XPO1, CKAP5, ATP6AP1, MSTO1,
CEBPZ, EP400, TFAM, SEC13, POLR2G, EMC1, RANBP2, TRPM7, DOLK, SART1, CCDC86, GFPT1, WDR1, BOP1, ALG11, POLR1H, RNPC3, ZNF335, SYVN1, TBCD, THAP11, FDPS, NKAP, RPL35, ENO1,
MYBBP1A, NPLOC4, HIRA, INTS8, ANAPC2, SUPT6H, IMP4, MED12, POLE, DDX49, SEPSECS, POLR1G, MRPL38, NDOR1, DDX20, CDIPT, TUBGCP4, EMC2, MOCS3, PPAN, COQ3, NMT1, MED14, DNMT1, CDC5L,
RNASEH2A, PES1, USP5, CTU1, UROD, NRDE2, MIS18BP1, DDOST, AFG2B, HNRNPU, CIAO1, BANP, REXO2, DDX51, ICE1, ATP5MG, CCDC12, SPDL1, SMC2, PMF1, TRMT61A, AP2S1, CCND3, RPP30, SUPT5H,
TSR1, PSMG3, RPS3, PSMD11, COX11, CDT1, EAPP, ATP5MF, MRPS21, POLR3K, TSEN54, SF3B2, NDRG3, NUP93, MRPS18B, HSD17B10, ATP6V0A2, ILF3, MRPL47, SYMPK, NOC4L, TRIM33, PTPMT1, BRIX1, MRPS18A,
CDC45, GTF2H1, SUDS3, PTAR1, TRIAP1, RPS19BP1, NELFB, TOE1, E4F1, DHX35, AP2M1, NCAPG, SAP18, RSL1D1, WDR7, PSMD4, CCNH, YARS2, ALG2, PDCD2, RFC2, ELP3, GTF2A1, PMVK, PCBP1,
FAM50A, U2SURP, SFPQ, PRORP, WDR36, NUP54, PSMC4, IK, RBSN, MRPL54, TIMM44, GRWD1, MRPL4, COPZ1, PNKP, MRPL27, MRPS24, EMC6, KDM8, NUP160, CDC37, SUPT16H, HGS, PPP1R8, ZNF574,
DOHH, TRAPPC2L, EXOSC3, UPF1, ARGLU1, SNRNP200, PAM16, EXOSC6, NOC2L, WDR83, MRPL28, RNF40, SRSF7, DDX11, EFL1, POLRMT, MED27, CTR9, SF1, MRPS34, MRPL12, HAUS6, PSMD6, STX5, BRF1,
MCM3, LIN52, NUP133, ABHD11, ACIN1, MRPL53, SRCAP, POLA1, HTRA2, COX4I1, LSG1, PPIL4, H2AC20, CCT8, KPNB1, NUP88, TMEM41A, RNF20, RPLP0, CCNA2, RNF113A, HMGCR, PCYT2, FANCD2, TAF12,
HYOU1, EIF3B, ZFX, GAK, NUDC, PSMD13, DDB1, SPRTN, DDX42, ANLN, HJURP, CSTF3, PPIL1, PIK3CD, EIF2B1, BCL2, NDUFB3, ALYREF, PFDN5, ARPC4, NAA15, DHX30, ISG20L2, AQR, RPLP1,
TIMM23, PNN, DNTTIP2, CTC1, MRPL49, ACLY, SRSF11, NDC80, AATF, PEDS1, UBAP1, HDAC3, MRPS26, RPN1, GATB, ATP6V1G1, COPB1, BLTP2, PGGT1B, RBM19, HTATSF1, TUBGCP6, C1QBP, ZNF207, BRD4,
TRAPPC1, CTU2, ORC1, GTF2F1, ATMIN, CLPB, PRPF40A, TRMT10C, SETDB1, EIF3G, GTF3A, GEMIN6, YY1, NCAPH, DHX37, ZEB2, H2AC6, DDX46, VPS53, TMEM208, ERAL1, TEDC2, DPH5, DCLRE1B, REXO1,
HAX1, POLA2, TPR, FXN, PPIH, SNUPN, ACTR10, LIPT2, MRPS12, DPH1, TUBGCP3, PDCD6IP, ZFR, PEX7, INO80, AURKA, MRPL19, PTCD3, LAMTOR2, INTS15, VMA12, RAD51D, ELAC2, TICRR, EBNA1BP2,
ADAT3, ATP6V1C1, ZNF407, TAF1C, GAR1, SHMT2, PPP1R12A, ZPR1, TEN1, YKT6, KMT2D, RPRD1B, SLC39A10, VBP1, ATP6V0B, INCENP, H2AC7, TTF2, SCO2, MMS19, ACTB, TIMM29, PABPN1, MIPEP, POLR1B,
NOPCHAP1, TAF5, NLE1, ZNHIT2, PPP1R15B, POLR2I, COPS4, WDR48, TRAPPC5, TRNT1, NOP9, FDX2, COASY, SLC7A6OS, RGP1, MRPS6, CPSF4, CXXC1, MAD2L2, CYC1, ELP1, GTF3C1, THOC5, SUPV3L1, UTP25,
MRPL55, IPPK, TENT4B, MRPL36, NCDN, NSMCE1, RABGGTA, MRPL24, KANSL3, NIPBL, C9orf78, EXOSC5, MED26, FBXW11, NCAPD3, WDR75, EMC4, NOLC1, DDX28, NCLN, SFSWAP, SLC25A1, MRPL37, MDM4, DYNC1H1,
METAP1, TEDC1, COA3, DHX8, CDAN1, POLG2, HYPK, CDCA5, DCTN3, PRP4K, VPS16, DCTD, MZF1, STRIP1, FIS1, MED22, SMG5, WDR70, DICER1, DNAJC17, SLC3A2, GBF1, USE1, DPH2, DDX24,
MIOS, SNIP1, SRSF6, MICOS13, SLC1A5, BRPF1, CIAPIN1, PDCD7, MRPL14, ARID4A, PRKRIP1, DCTN4, FASTKD5, NAA25, TTF1, ESS2, MED9, DGCR8, UTP11, SEC63, CENPP, ATXN10, INTS1, NUMA1, AGPAT3,
FAR1, MASTL, NUP205, MAD1L1, TMEM147, GTF3C2, MAU2, NELFE, NOP14, MRPS30, CLASRP, PSMD1, H2AC18, PAXBP1, URM1, SNRPC, AGPS, RBM12, IPO9, CCDC47, DIDO1, EXOC3, GTPBP8, SRPRB, THOC6,
RAD9A, EXOC5, SRRM1, POLE3, SPI1, SURF6, TSC2, ANKRD11, CCDC22, BMS1, NDUFB7, OSBP, RBM33, VARS1, NFYA, SIVA1, DAZAP1, GET3, NSUN4, AURKAIP1, CRAMP1, DCTN1, VPS33A, ATL3, MTG1,
PEX10, MIMS1, TAF10, UQCC1, CARNMT1, PAGR1, PPM1D, CHCHD3, TXNDC17, POLR3E, OXSM, LARP1, STEEP1, KLF16, SREBF1, CFAP410, ANAPC11, OSBPL11, HLA-DQB1
